CRCGN008_HEPG2_24H:L18
Homo sapiens, Harmonizome dataset Carcinogenome Chemical Perturbation Carcinogenicity Signatures

benzo(a)pyrene 0.63 um perturbation at 24 h in HEPG2 (Carcinogenome)

Set type: small molecule perturbation
Association: gene-small molecule perturbation associations by differential expression of gene following small molecule perturbation
Measurement: gene expression by L1000 assay

Increased expression (342):
CDPF1 TXNRD1 CHN1 CNPY3 E2F2 SQOR ADGRE5 PRKCD IL1B ABCB6 STIMATE NUDT9 IKZF1 CCL2 RFNG MYLK ABHD4 ASCC3 PACSIN3 FOSL1 SNAP25 KEAP1 PIH1D1 CYCS VAT1
INPP1 SQSTM1 RPS6KA1 TIMP2 MAPKAPK5 VPS28 POM121L2 EGF OR1E1 CPLANE1 NPVF SPATA31C1 GCLM PLAC8 SPOCK3 IL2 MAGEA4 PRDM13 MVP ZNF257 CYP4F11 USH2A DNM2 IKBKE FEZ2
TUBB6 GAGE1 DIAPH3 CNTN5 RPE65 DGKB CYSLTR1 PURG TEX12 IMPG1 FGF7 HS3ST3B1 ACOXL KCNJ10 MMP27 ANGPTL4 SLC2A4 TAS2R8 FAM135A SLC25A30 ZNF157 HRH4 CRYBA1 OR2W1 OR7E24
NME8 ZNF225 SCRN1 MAGEA2B SNX7 ZNF674 PDE6C TNFRSF9 LOC100996750 LOC100996709 CYLC2 CFAP68 ACOT9 GCM2 EGLN1 ZNF613 TLX3 TLR7 MCF2L2 CSAG2 NMBR CYP7B1 ZNF80 LOC100533997 CYSLTR2
MTMR7 IFNA8 SEMG2 IFNA5 THAP9 PCDHB8 MAGIX MAGEB4 KCNA3 AGBL3 PF4V1 MROH9 PPEF2 PSMD14 GCLC ZNF780B CHRNB4 TMC7 RFPL1 HTR2C MMP24-AS1-EDEM2 KRTAP9-9 OR11A1 ZNF154 PPARGC1B
ZNF391 OR10H2 MAP7 GTPBP10 NPY2R IL21 CFAP43 TAS2R9 LATS1 TMEM156 PLSCR2 KNL1 ABCG2 ADGB GPATCH8 DCUN1D4 OR2F2 MSTN GNAT3 KCNV2 ADAMTS20 LINC02854 PLA2R1 CFAP46 SPO11
TRIM49B ELOA2 DMRT1 ZNF492 MORC1 USP27X SPICE1 IFNA2 RBMY1J DAZL SEMA3D BGLAP PCDH11X MLNR SEMG1 FAM13C SRY IGSF6 HPSE2 ZNF442 VHL S100A12 RIPPLY3 TAS2R16 HTR1D
GPC1 CD160 TRIM58 ZXDA TAAR5 TLL1 NOX3 OR7A10 GCM1 RFX3 DGKE OR2J2 KRT12 ZNF214 ZNF407 KCNA10 DRD3 AP4E1 PDYN CTAGE1 KIF24 AIFM2 PDE12 CNTNAP3B XIAP
ADAM21 PIR IFNA1 MAGEA6 IER3 TRIM49D2 FOXJ3 LOC105379278 MAGEC3 LRIT1 KRTAP1-3 NLGN4Y SLC25A31 STON1-GTF2A1L OR2J3 ABCD2 HKDC1 VAMP5 TMOD2 TBC1D19 MYT1L MAGEB3 GPR176 PDE6H IL17F
SPATA1 CCR8 FEZF2 LRP10 TIGD6 MAGEC2 LOC124907012 GABRA4 XCR1 ZNF682 RAD21L1 CASP10 IL12A ASB4 BTG4 EPHB1 PAPOLB OLAH VPS50 ANGPT1 TACR3 CABP5 WDTC1 CLEC4E CCT3
AANAT GSTT1 SLCO1A2 SCPEP1 SOX14 GRIA1 NPHP1 UBB ZNF480 GRIK3 GABRG2 GPR75 PDE1C SLAMF7 SP4 CHRM2 PBOV1 GPR65 MAGEA12 NYX SOX30 TLR1 ATXN3L PNKP MAGEB1
DPPA4 ZNF81 MGAT4C POLD4 BTNL2 FCGR1A PRCC SSX1 IL4 LALBA IFT54 OR3A2 CCDC82 CCL1 TDRKH GATA2 CCDC169-SOHLH2 TAS2R13 CD38 SLC9A3 IFNA21 NSUN7 OR1A2 ZNF343 ZXDB
CEP41 OR2B2 RNASE2 GPR171 TXK STEEP1 HS3ST3A1 EPYC DRD1 RHD FAABTP TAF13 CHRM5 IL9 ADAM22 MTERF4 NEUROG2 GP5 TRPC5 OCM2 TSBP1 CYBB IRF4 MYH15 ADRA1A
P2RX3 DCAF17 PPP4R4 VILL RALB IL3 CDY1 ITGA8 DRAP1 PPP1R11 ZKSCAN8 TTC21B HID1 SRD5A2 NQO2 NBR1 IL18RAP

Decreased expression (75):
- LDHD (lactate dehydrogenase D)
- FGFR4 (fibroblast growth factor receptor 4)
- OXA1L (OXA1L mitochondrial inner membrane insertase)
- PLEKHJ1 (pleckstrin homology domain containing J1)
- C2CD5 (C2 calcium dependent domain containing 5)
- NUP85 (nucleoporin 85)
- ZW10 (zw10 kinetochore protein)
- CCNB2 (cyclin B2)
- C5 (complement C5)
- TM9SF3 (transmembrane 9 superfamily member 3)
- FASTKD5 (FASTK mitochondrial RNA regulator 5)
- HMGCS1 (3-hydroxy-3-methylglutaryl-CoA synthase 1)
- UGDH (UDP-glucose 6-dehydrogenase)
- DNAJB6 (DnaJ heat shock protein family (Hsp40) member B6)
- HERPUD1 (homocysteine inducible ER protein with ubiquitin like domain 1)
- KCTD2 (potassium channel tetramerization domain containing 2)
- MAPK13 (mitogen-activated protein kinase 13)
- PROS1 (protein S)
- HMGCR (3-hydroxy-3-methylglutaryl-CoA reductase)
- ALDOC (aldolase, fructose-bisphosphate C)
- DNAJB1 (DnaJ heat shock protein family (Hsp40) member B1)
- SLF2 (SMC5/6 complex localization factor 2)
- S100A4 (S100 calcium binding protein A4)
- CHIC2 (cysteine rich hydrophobic domain 2)
- CDK1 (cyclin dependent kinase 1)
- BCL2L2 (BCL2 like 2)
- CASP7 (caspase 7)
- TNNT1 (troponin T1, slow skeletal type)
- BNIP3L (BCL2 interacting protein 3 like)
- MSRA (methionine sulfoxide reductase A)
- DDIT4 (DNA damage inducible transcript 4)
- IRGQ (immunity related GTPase Q)
- MACF1 (microtubule actin crosslinking factor 1)
- PSRC1 (proline and serine rich coiled-coil 1)
- RBM7 (RNA binding motif protein 7)
- FDFT1 (farnesyl-diphosphate farnesyltransferase 1)
- PGM1 (phosphoglucomutase 1)
- GPR137B (G protein-coupled receptor 137B)
- S100A14 (S100 calcium binding protein A14)
- LSM6 (LSM6 homolog, U6 small nuclear RNA and mRNA degradation associated)
- SPINT2 (serine peptidase inhibitor, Kunitz type 2)
- VAV3 (vav guanine nucleotide exchange factor 3)
- TOMM70 (translocase of outer mitochondrial membrane 70)
- PAPSS2 (3'-phosphoadenosine 5'-phosphosulfate synthase 2)
- PDXDC1 (pyridoxal dependent decarboxylase domain containing 1)
- HTD2 (hydroxyacyl-thioester dehydratase type 2)
- SPECC1L (sperm antigen with calponin homology and coiled-coil domains 1 like)
- STARD13 (StAR related lipid transfer domain containing 13)
- KLHL41 (kelch like family member 41)
- TRAPPC6A (trafficking protein particle complex subunit 6A)
- TRIB3 (tribbles pseudokinase 3)
- TNNI1 (troponin I1, slow skeletal type)
- PRDM4 (PR/SET domain 4)
- REEP5 (receptor accessory protein 5)
- MYL1 (myosin light chain 1)
- FBXL12 (F-box and leucine rich repeat protein 12)
- MRPL16 (mitochondrial ribosomal protein L16)
- WASHC4 (WASH complex subunit 4)
- TNNC2 (troponin C2, fast skeletal type)
- NHLRC2 (NHL repeat containing 2)
- KLHDC2 (kelch domain containing 2)
- FEM1C (fem-1 homolog C)
- SIPA1L3 (signal induced proliferation associated 1 like 3)
- TSPYL5 (TSPY like 5)
- TTR (transthyretin)
- GID8 (GID complex subunit 8 homolog)
- PYDC1 (pyrin domain containing 1)
- MRPS7 (mitochondrial ribosomal protein S7)
- TOPORS (TOP1 binding arginine/serine rich protein, E3 ubiquitin ligase)
- F3 (coagulation factor III, tissue factor)
- TMEM168 (transmembrane protein 168)
- IDI1 (isopentenyl-diphosphate delta isomerase 1)
- IFT46 (intraflagellar transport 46)
- UPF2 (UPF2 regulator of nonsense mediated mRNA decay)
- CERS4 (ceramide synthase 4)
